Organism: Mus musculus
Source: Enrichr library TF Perturbations Followed by Expression
Set type: genes differentially expressed after knockdown, knockout, mutation or overexpression of the named gene
Resource: http://www.ncbi.nlm.nih.gov/geo/

Up-regulated or higher (331):
Abcd3, Dynlrb1, Fnbp1l, Sema5a, S100a11, Clu, Mal2, Krt7, Hnrnpul2, Tug1, Afdn, Dstn, Cd24a, Tcf7l2, Ift43, Spp1, Hmgcs1, Srsf3, Srsf5, Sdc4, Cgnl1, Zfand5, RNA28S5, Dhrs3, Ocln,
Hnrnpa3, Cpb1, Itgb8, Mal, Adgrg7, Hivep1, Mbnl2, Cdk19, Marcks, Tpm4, Hmgn1, Cldn6, Trim32, App, H3f3b, Hnrnpa1, Tuba1c, Rock2, Adamts1, F2rl1, Arl6ip1, Anxa3, Adgrg6, S100a10, Smc3,
Cltc, Cp, Mbd2, Anapc13, Ier2, Carmil1, Cd2ap, Gsta4, Rbm5, Rgs2, Tgfb3, Krt19, Cat, Meis2, Cd14, Tnfrsf12a, Gtf2i, Gabarapl1, Erich5, Pbx1, Bche, Ddx5, Snrpd3, Dsg2, Myo1b,
Cldn4, Cxcl1, Nfix, Sox9, Klf6, Alcam, Cd164, Sgms2, Tra2b, Scara3, Canx, Tgfb2, Gata6, Fxyd3, Senp6, Bag1, Phf3, Arl1, Fmo1, Clps, Slc6a6, Cdo1, Krt8, Snora5c, Pkhd1,
Tspan8, Rhob, Slc35f5, Apoe, Nedd4, Golim4, Gadd45b, Dnajb4, Rnd3, Tbca, Lamp2, Irf1, Myadm, Ptprk, Anp32a, Pdgfc, Cxcl16, Myl12b, Sestd1, Snhg5, Plet1, Sirpa, Cdh1, Nfib, Sppl2a,
Mgst1, Eef1a1, Pard6b, Myl6, Nckap1, Nme5, Cxadr, Cnot1, Pld1, Mboat1, Aplp2, Ttr, Ubc, Zbtb20, Tmem230, Rassf9, Actg1, Hnrnpab, Egr1, Krr1, Phldb2, Fgfr2, Atp5if1, Capns1, Tgif1,
Btg2, Phpt1, Lurap1l, Dock7, Calu, Tmsb10, Enah, Rela, Ccnd1, Sptssa, Sema6a, Cdc42bpa, Crp, Scarna17, Ptp4a1, Anxa2, Fmo2, Luc7l3, Bmpr2, Hes1, Sptbn1, Klf10, Erbin, Ccser2, Ptgr1,
Apoc1, Rsrc2, Malat1, Atf3, Gsta3, Hspa8, Nrep, Tshz2, Zc3h11a, Palmd, Cldn7, Wfdc2, Atp1a1, Jun, Ift57, Ambp, Wsb1, Pamr1, Sptan1, Sod1, Nfkbiz, Tm4sf4, Fads2, Krt23, Ptma,
Xist, Enc1, Osbpl3, Emp2, Elovl7, Scarb2, Rbm39, Cadm1, Hbegf, Plk2, Rab7, Smc1a, Zfp36, Itgav, S100a6, Tm9sf3, Ets2, Dusp1, Gnb1, Mme, Slc28a3, Clk1, Maff, Lbp, Rhou,
Tspan12, Atp1b1, Lama4, Akr1a1, Tmem176b, Tjp1, Anxa5, Pik3ap1, Crot, Bex3, Hhex, Nedd4l, Nfkbia, Hnrnph1, Timp3, Slc5a1, Pkd2, Sparc, F11r, Rn7sk, Gabrp, Srek1, Cox6b1, Pkn2, Hsp90ab1,
Macc1, Bcap31, Anxa13, Gab1, Krt18, Timp2, Ttc3, Ctrb1, Stmn1, Pdgfd, Actn4, Mcl1, Dbi, Ctnnd1, Calm2, Hsp90aa1, Psmb4, Chka, Dcdc2a, Errfi1, Sptlc2, Hnrnpu, Rad21, Ube2e3, Pcm1,
Itm2b, Cd81, Ctnnb1, Gtf2a1, Ctnna1, Efhd1, Prkci, Gja1, B4galt6, Vim, Pcna, Ehf, Prox1, Ier3, Capsl, St3gal4, Csrp1, Bicc1, Rgs5, Atrx, Gas6, Aldoc, Ccn1, Pfdn2, Hnrnph3,
Thbs1, Fos, Ngf, Cpeb4, Clmn, Sfpq, Fosb, Sorbs2, Bex1, Nhsl1, Slc38a4, Flrt2, Tmem45a, Ankrd1, Epcam, Arpp19, Ecscr, Trim44, Egr2, Me1, Anxa4, Ddx17, Lrrn1, Rsu1, Rbms3,
Ywhah, Tspan7, Cd9, Ywhae, Syncrip, Tagln2

Down-regulated or lower (177):
Acap1, Aim2, Amy1, Ang, Apbb1ip, Arhgap15, Arhgdib, Arhgdig, Asns, Bank1, Btk, Cabp2, Cckar, Ccl5, Ccr5, Cd180, Cd19, Cd2, Cd22, Cd28, Cd37, Cd3d, Cd3g, Cd4, Cd48,
Cd52, Cd53, Cd69, Cd74, Cd79b, Cd93, Cela3a, Chac1, CMAHP, Copz2, Coro1a, Creld2, Cst3, Ctss, Cuzd1, Cxcr4, Cybb, Cytip, Cr2, Dgka, Dock10, Dock2, Dpt, Edem1, Ell2,
Ero1b, Erp27, Ets1, Fcmr, Fcrl1, Fkbp11, Fli1, Fxyd5, Fyb1, Gal, Gamt, Gatm, Gbp4, Ggh, GIMAP3P, Gimap4, Gimap6, Gmfg, Gngt2, Golt1b, Gpr171, Gpr174, Gpr18, Gpr183, Gpr65,
Grap2, Gzma, H1f2, Hyou1, Dap, Ifi209, Ifi211, Ifit3, Igkj1, Ikzf1, Ikzf3, Il1b, Il2ra, Il2rg, Il7r, Inpp4b, Itga4, Itih4, Itk, Jchain, Klhl6, Kmo, Krtcap2, Laptm5, Lat,
Lcp2, Lef1, Lsp1, Ly86, Mef2c, Ms4a1, Msn, Msrb1, MT2A, Nckap1l, Nkg7, Myc, Ostc, P4hb, Pax5, Pdia2, Pdia6, Ggt1, Plac8, Plek, Prdx4, Prkcq, Prss1, Prss3, Ptpn22,
Ptprc, Rac2, Rasgef1b, Reep5, Reg3a, Reg3g, Rel, Rexo2, Rgs1, Rgs10, Ripor2, Rps27l, S100a9, S1pr1, Samhd1, Satb1, Sdf2l1, Sec11c, Sel1l, Selenos, Sell, Sla, Serp1, Serpini2, Slamf6,
Slamf7, Slfn5, Sp100, Sp110, Spcs3, Srgn, Ssr3, Ssr4, St8sia4, Stap1, Stk17b, Sycn, Tff2, Themis, Thy1, Tmed3, Tmed6, Tmem97, Lcp1, Tram1, Trat1, Tspan13, Txk, Tyrobp, Vtn,
Xcl1, Zbp1

Set: SOX9 OE MOUSE GSE34060 CREEDSID GENE 2743
Study: GSE34060
